5-Azacytidine_SW 1088
Homo sapiens, Harmonizome dataset Tahoe Therapeutics Tahoe 100M Perturbation Atlas

5-Azacytidine perturbation in SW 1088 cell line (Tahoe Therapeutics)

Set type: drug perturbation
Association: gene-drug perturbation associations by differential expression of gene following drug perturbation
Measurement: gene expression by RNA-seq

Increased expression (100):
MYH9 CD44 BHLHE40 NFAT5 ANKRD11 ZC3HAV1 HIVEP2 RBM39 MEF2A TRIO ITGB1 HNRNPA2B1 AKAP12 HNRNPA1 HNRNPH1 ARB2A TRA2A SMURF2 YWHAG PPP4R2 ARHGAP5 NUP58 CUL3 VMP1 RPL11
MATR3 NAP1L1 SCD PALM2AKAP2 MT2A RABGEF1 KDM3A NAMPT TPR IMMP2L PPP6R3 XRCC5 ZNF638 ZNF292 NFE2L1 IGF2R RPL12 PPP1CB FAM13A YWHAE BIRC2 COL6A2 SAMD9 YTHDF3 YWHAQ
JMJD1C MT1X MAP4K4 RAB6A EXT1 DHX9 RTN4 SF3B1 ADM BTAF1 PRRC2C RAB2A MT1E TBCA WNK1 CHMP4B RBM25 POM121C SQSTM1 EIF1 CD55 AFF4 WNT5A PTMA SUCO
DST OGA SPAG9 NGLY1 USP9X SERINC1 CRIM1 MED13L VCAM1 RAB8B ANXA5 ACVR1 RPL34 ACER3 EIF5 EPS8 SAMD4A PUM2 WDR20 TMSB4X FUBP1 RAB3GAP1 HBP1 XPO6 ZMIZ1

Decreased expression (100):
IGFBP3, GAPDH, TGFBI, SPARC, F3, NDRG1, COL1A2, HSPA5, COL6A3, HSP90B1, P4HB, HLA-B, PDIA3, CALU, FN1, P4HA1, LOX, CDK13, COL1A1, PHLDA1, LOXL2, VIM, ZMYND8, TMEM158, COL5A1,
PDIA6, IL6, B2M, EGFR, POTEF, HMGA2, TMSB10, TENT5A, HLA-C, MAP1B, COL6A1, LMAN1, TMEM165, CDH13, LIMS1, MYADM, STC1, NRXN3, KDELR2, GOLGA4, ITGA3, HYCC1, ITGA5, GFPT1, AHNAK,
CCNI, LRRFIP1, AP3B1, MON2, PRKCA, AGAP1, TNS3, MAP1LC3B, SEMA5A, LDHA, MSN, CMIP, ITPR1, CXCL8, PPDPF, ACTG1, TFPI, IARS1, FNIP1, KAZN, LAMB1, COL5A2, DSTN, ANKIB1, CA12,
PRRC1, UBC, TMED9, P4HA2, RRBP1, SEMA3A, FNDC3B, DPYD, VEGFA, PRSS23, TOP2A, TTC3, PRKRIP1, SERINC3, YIPF5, H3-3B, ANKRD28, KRIT1, HDLBP, TAGLN2, NBAS, NUCB2, NCOR2, KDM5B, COPA
